gallamine triethiodide-6215
Homo sapiens, Harmonizome dataset CMAP Signatures of Differentially Expressed Genes for Small Molecules

Set type: small molecule perturbation
Association: gene-small molecule associations by differential expression of gene following small molecule perturbation
Measurement: gene expression by microarray

Increased expression (100):
ABCA12, ABI3BP, ADGRG2, AKAP8L, ALCAM, AQP3, ARHGDIA, ATN1, B9D1, BBC3, BTRC, CACNA1A, CCN1, CDC25A, CEP97, CLCN7, COA1, CSE1L, CTSZ, CUL4B, DAAM2, DOCK4, DOCK6, DYSF, EPHB3,
EPM2A, F2R, FEM1C, FGF5, FLJ11292, FUBP1, GNB1L, GNG4, H2AX, HDLBP, ID4, IFT140, IGHMBP2, IKZF1, IL1B, INPP5B, KDM6B, KHK, KLHL25, KRIT1, KRT4, LAMB4, LIG3, LMF2, LOC644450,
LRCH1, MBD3, MID1, MYL4, NADK, NF2, NNAT, PBX2, PCDHB3, PDE4DIP, PEX1, PFDN6, PIK3IP1, PMCHL1, PPFIA3, PRKCH, PVR, RANBP3, RCE1, RFTN1, RGS10, RIMS1, RPL13P5, RUNX1, SAPCD1,
SCD5, SDS, SEC24D, SERPINE2, SLC1A7, SP1, SPTLC3, STARD3, SYNC, TAP2, TBX5, TMEM121, TMOD1, TOP6BL, TSSK2, TUBGCP3, VEZT, VPS33A, WDR1, WWP2, WWTR1, ZBTB22, ZER1, ZFYVE9, ZNF500

Decreased expression (98):
DDX31, WDR18, TMEM127, CCDC25, TRAPPC6A, ZNF189, COL18A1, TMEM131L, SCML1, RGS19, DOCK1, RRP1, CNNM4, HLA-DRB1, STAG3, SLC25A44, AKR1C3, FBXL15, AGO1, GMEB1, KLHL12, MGA, ADGRA3, BAK1, KATNBL1,
NES, EEF1AKMT3, MNS1, ZNF675, ECHDC3, TMEM115, MAGT1, SEMA4D, ARHGEF3, ANKRD28, ADAM15, MXD3, RPL23AP7, MRPL44, C5, CCS, COCH, PEX26, TIMM50, CLK1, SLC31A2, SGTA, TKFC, CLUHP3, PTDSS2,
RIPK4, PLCG2, ELP3, GPALPP1, AXIN1, MKLN1, NECAB3, CEP85, HIVEP1, NEO1, FAAP100, TMEM62, MAP3K14, GAA, ZC3H12A, ZBTB5, PLCXD1, ASPSCR1, LRRC42, TTC4, IPPK, FERRY3, MITF, DENND4B, CCNL2,
C6orf47, UBXN6, GPRASP3, DDX54, SKA1, DUSP8, SLC25A28, CAPG, ERF, KYAT1, RAMP1, TP53BP1, FKBP10, REPS2, TAF1A, ZNF248, ZMYM3, ARHGAP11A, ZNF83, MRPL52, PLD3, P3H1, MRNIP
